GSE59141 PRLR Mm Chip Islet
Homo sapiens, Enrichr library Diabetes Perturbations GEO 2022

Study: GSE59141
Set type: genes differentially expressed in disease samples or models against controls
Resource: https://appyters.maayanlab.cloud/#/Gene_Expression_T2D_Signatures

Down-regulated or lower (184):
ACSL4, ACTR6, ACVR1C, ALDH9A1, ALG6, ALKBH8, ALPK1, ANKRD49, ANP32E, APOBEC1, APOOL, AQP4, ARHGAP11A, ARMCX4, ARMCX5, ATP13A3, B2M, B3GALNT1, BCAP29, BET1, BET1L, BRIX1, CDH7, CHEK1, CHORDC1,
CISH, CLDN8, CLP1, CMTM6, CNTN3, CREM, CSPP1, CWC27, CWF19L2, CYCS, DAPP1, DENND4A, DGKB, DLD, DNAH8, DNAJC13, EDIL3, EHHADH, EIF2S2, EML5, ENPP2, ERGIC2, EXO5, EXOSC9, FEN1,
FGL2, FMO1, FMO2, FMO4, FUS, G2E3, GADD45A, GADD45G, GBP7, GCDH, GCSH, GDAP2, GDF3, GGACT, GNB1L, GNL3, GNPNAT1, GOLPH3L, GPATCH8, GPCPD1, GPM6A, GPR119, GREM2, GTF3C2, GTPBP8,
HADHB, HAT1, HLTF, HMGN5, HNRNPH2, HOPX, HSBP1, HSD3B2, HSPA13, ID2, IDI1, IFRD1, ITK, IVD, KPNA2, LARP4, LARP7, LONRF3, LRRC55, LRRC8C, LRRTM2, LSM6, LTN1, LY96, LYSMD3,
LZTFL1, MAD2L1, MATN2, MED4, MPHOSPH10, MRPL42, MRPL50, MYC, MYO3A, NAA15, NABP1, NEB, NOL11, NOP56, NOP58, NUDCD1, NUDCD2, NUDT11, NUDT12, NUP43, NUPR1, OGDHL, PCNA, PDCL, PDE7B,
PECR, PGM3, PPM1K, PPP2R3C, PRIM1, PRLR, PRNP, PSMD14, PSMD6, PSTPIP2, PTCD3, RAB39B, RABGGTB, RARS2, RBMX2, REG3A, RNF182, RNMT, RPP38, SAMD9L, SCN9A, SCOC, SERPINI2, SFT2D3, SLC15A2,
SLC26A3, SLC2A13, SLC31A1, SLC33A1, SLC40A1, SLC50A1, SLC9A9, SNAP23, SOCS2, SPTLC1, STAT4, STK26, SYCE2, TAF1D, TEX30, TFRC, THUMPD3, TIMM21, TMEM255A, TMEM69, TMEM71, TNFRSF11B, TPH2, TRA2A, TRAPPC4,
TRNT1, TSR1, UBE2V2, UBE2W, UQCRB, VWA5A, WDR75, ZDHHC17, ZRANB2
